Gene list: AHR
Species: Homo sapiens
Database: Harmonizome dataset CM4AI KOLF21J CRISPRi Gene Perturbation Atlas
Description: aryl hydrocarbon receptor. This gene encodes a ligand-activated transcription factor involved in the regulation of biological responses to planar aromatic hydrocarbons. This receptor has been shown to regulate xenobiotic-metabolizing enzymes such as cytochrome P450. Its ligands included a variety of aromatic hydrocarbons. [provided by RefSeq, Jul 2008] (NCBI Entrez Gene Database, 196)
Set type: gene perturbation
Association: gene-gene perturbation associations by differential expression of gene A following perturbation of gene B
Measurement: gene expression by RNA-seq

Increased expression (211):
CFHR3 OR52A5 CYP2E1 MGAM2 PDYN GLYAT IL5RA TREX1 GPR20 ADAMTSL5 IGFL3 IGFL2 ZNF285 SOX1 PDE6H CARD18 MS4A4E SCG2 GPR52 SLC26A4 XAF1 TNFRSF4 OR1L8 ZAP70 MYL2
NMUR1 SLC10A5 FGF7 PRSS21 GPR78 TWIST1 CHTF8 TSHZ1 NCCRP1 TMEM71 LCN12 LCN10 PAEP RLN3 F2 SPINK13 MISP PRICKLE4 MMRN1 SBK3 LOC128125822 ARX YIPF7 AVPR1A LTB4R2
SPI1 ASB11 CEACAM8 TBC1D3B ABCC12 SEPTIN14 TMEM275 GNG5B MYMK CFAP276 TEX55 CFAP97D1 PLPP4 RTL9 GUCY1A1 PMIS2 ADRB1 SLC25A2 TBX5 DMBX1 UROC1 NR1I3 SLC22A25 OR51B5 TNFRSF19
CIMIP7 C4orf17 PRR18 FOXI2 ASB4 FOXC1 ABCA9 ARL14EPL COX8C HAL VCX3A CCR7 CCR3 RHOXF2 HTR1B LYPD5 KAZALD1 SMPD3 ANKRD65 SYT5 TMEM255A DQX1 CEBPE LCNL1 OR56A3
FNDC9 NPPA MORC1 OR9Q1 CMTM5 RGS8 HOXD1 OR9I1 ZNF750 CYP24A1 C20orf144 C8orf89 CYP26B1 PRTN3 GPR62 DSC1 MUC17 CGB2 AKR7A3 ALDH3B1 IL36R SLC6A12 SPATA3 RORC SLITRK1
TEX35 BTG4 DEFB125 LRRC74A GCM1 VMO1 RHAG CCDC170 ZBED6 CLEC1A GSDMC SLC34A1 LST1 PPP1R3A HTR4 USP17L1 GPR179 OR8K3 MAEL GJC2 POU3F2 C9orf57 SP100 EPO OR1F1
HPD WSCD2 MTTP ELOVL5 DENND2D DRD4 CCT8 NDUFC1 LRIF1 MAP3K4-AS1 TNFAIP3 TP53INP2 DGAT2 RXRA JUN NUP54 NCOA3 AGAP4 PTPRG NLGN1 LAPTM4A TBC1D15 CEP57L1 P3H2 BCL2L1
IRF4 MAGEA4 ZNF540 TBCD EMP1 APOD CTSS SIRAL2 DDHD1 NAA50 PGF NCAM1 SRI ASPSCR1 RAB33A XPNPEP1 ACSF3 ZFAND3 SNRK DSC2 SNX19 TRMT6 DNAJC9 ZNF283 PGM2L1
TMEM134 UBR4 ZBED1 SHC3 SLC35B1 RUBCNL MED22 H4C8 FANCL SEC23IP PCSK1N

Decreased expression (114):
- SLC26A11 (solute carrier family 26 member 11)
- OVOL1 (ovo like transcriptional repressor 1)
- SPOCK2 (SPARC (osteonectin), cwcv and kazal like domains proteoglycan 2)
- LRRC66 (leucine rich repeat containing 66)
- SLC37A2 (solute carrier family 37 member 2)
- FST (follistatin)
- GNAT2 (G protein subunit alpha transducin 2)
- DUSP10 (dual specificity phosphatase 10)
- TBX15 (T-box transcription factor 15)
- ARHGAP15 (Rho GTPase activating protein 15)
- TMEM132E (transmembrane protein 132E)
- HNF1B (HNF1 homeobox B)
- GRIN1 (glutamate ionotropic receptor NMDA type subunit 1)
- OXGR1 (oxoglutarate receptor 1)
- WBP2NL (WBP2 N-terminal like)
- ZPLD1 (zona pellucida like domain containing 1)
- MSANTD1 (Myb/SANT DNA binding domain containing 1)
- B3GNT8 (UDP-GlcNAc:betaGal beta-1,3-N-acetylglucosaminyltransferase 8)
- GLIS2 (GLIS family zinc finger 2)
- HTR6 (5-hydroxytryptamine receptor 6)
- GALR3 (galanin receptor 3)
- MUC1 (mucin 1, cell surface associated)
- PTGS1 (prostaglandin-endoperoxide synthase 1)
- RSPH10B2 (radial spoke head 10 homolog B2)
- F2RL2 (coagulation factor II thrombin receptor like 2)
- UBE2L5 (ubiquitin conjugating enzyme E2 L5)
- TERB1 (telomere repeat binding bouquet formation protein 1)
- CSTL1 (cystatin like 1)
- BAHCC1 (BAH domain and coiled-coil containing 1)
- MYEOV (myeloma overexpressed)
- SPHKAP (SPHK1 interactor, AKAP domain containing)
- CXCR4 (C-X-C motif chemokine receptor 4)
- SLC11A1 (solute carrier family 11 member 1)
- NDP (norrin cystine knot growth factor NDP)
- GATA4 (GATA binding protein 4)
- HTR2B (5-hydroxytryptamine receptor 2B)
- C1QTNF12 (C1q and TNF related 12)
- TTC29 (tetratricopeptide repeat domain 29)
- ARHGEF15 (Rho guanine nucleotide exchange factor 15)
- AQP3 (aquaporin 3 (Gill blood group))
- SPARCL1 (SPARC like 1)
- BIRC5 (baculoviral IAP repeat containing 5)
- ST6GALNAC3 (ST6 N-acetylgalactosaminide alpha-2,6-sialyltransferase 3)
- RFX4 (regulatory factor X4)
- ATXN1 (ataxin 1)
- PPIA (peptidylprolyl isomerase A)
- IFNAR2 (interferon alpha and beta receptor subunit 2)
- PTK7 (protein tyrosine kinase 7 (inactive))
- PGM2 (phosphoglucomutase 2)
- RPS27A (ribosomal protein S27a)
- OAF (out at first homolog)
- ZNF706 (zinc finger protein 706)
- CHRNA4 (cholinergic receptor nicotinic alpha 4 subunit)
- CLIC5 (CLIC family member 5)
- GTF3C4 (general transcription factor IIIC subunit 4)
- RTF2 (replication termination factor 2)
- PDIK1L (PDLIM1 interacting kinase 1 like)
- PSMC4 (proteasome 26S subunit, ATPase 4)
- TSPAN6 (tetraspanin 6)
- MTRR (5-methyltetrahydrofolate-homocysteine methyltransferase reductase)
- SLC25A20 (solute carrier family 25 member 20)
- CALCB (calcitonin related polypeptide beta)
- STAB1 (stabilin 1)
- SNAP91 (synaptosome associated protein 91)
- CYB5R3 (cytochrome b5 reductase 3)
- CYP1B1 (cytochrome P450 family 1 subfamily B member 1)
- PSEN2 (presenilin 2)
- SLC39A13 (solute carrier family 39 member 13)
- MCL1 (MCL1 apoptosis regulator, BCL2 family member)
- TRMT2B (tRNA methyltransferase 2B)
- AGMO (alkylglycerol monooxygenase)
- CLCN5 (Cl-/H+ antiporter 5)
- OLFM1 (olfactomedin 1)
- ESCO2 (establishment of sister chromatid cohesion N-acetyltransferase 2)
- GMPPB (GDP-mannose pyrophosphorylase B)
- RPS21-DT (RPS21 divergent transcript)
- CHML (CHM like Rab escort protein)
- RANGAP1 (Ran GTPase activating protein 1)
- MESP2 (mesoderm posterior bHLH transcription factor 2)
- IL32 (interleukin 32)
- ATG101 (autophagy related 101)
- ABCC3 (ATP binding cassette subfamily C member 3)
- SH3YL1 (SH3 and SYLF domain containing 1)
- SKIC8 (SKI8 subunit of superkiller complex)
- BAX (BCL2 associated X, apoptosis regulator)
- SPRYD4 (SPRY domain containing 4)
- ZNF561 (zinc finger protein 561)
- NYNRIN (NYN domain and retroviral integrase containing)
- SLC26A8 (solute carrier family 26 member 8)
- LRRC61 (leucine rich repeat containing 61)
- FKBP6 (FKBP prolyl isomerase family member 6 (inactive))
- GNRH1 (gonadotropin releasing hormone 1)
- OSBPL7 (oxysterol binding protein like 7)
- NGFR (nerve growth factor receptor)
- GJD3 (gap junction protein delta 3)
- RBP2 (retinol binding protein 2)
- CRYGS (crystallin gamma S)
- DLG3 (discs large MAGUK scaffold protein 3)
- ZNF449 (zinc finger protein 449)
- TMEM208 (transmembrane protein 208)
- MPV17L (MPV17 mitochondrial inner membrane protein like)
- USP6 (ubiquitin specific peptidase 6)
- FAM81A (family with sequence similarity 81 member A)
- KLHL14 (kelch like family member 14)
- ARPP19 (cAMP regulated phosphoprotein 19)
- PTPDC1 (protein tyrosine phosphatase domain containing 1)
- ETV1 (ETS variant transcription factor 1)
- TRPM3 (transient receptor potential cation channel subfamily M member 3)
- SNAPC5 (small nuclear RNA activating complex polypeptide 5)
- AHR (aryl hydrocarbon receptor)
- BST2 (bone marrow stromal cell antigen 2)
- LRAT (lecithin retinol acyltransferase)
- LOC124902694 (uncharacterized LOC124902694)
- CKAP5 (cytoskeleton associated protein 5)
